# MCF7 NAVITOCLAX 1ΜM 24H

Organism: Homo sapiens
Source: Enrichr library Sciplex Drug Perturbation Signatures 2025
Set type: genes differentially expressed after treatment with a drug or compound
Resource: https://jaspar.elixir.no/

Up-regulated or higher (499):
AAK1, ABCA3, ABCB10, ABCB8, ABCF1, ABHD18, ABL1, ACACA, ADAMTS19, ADCY1, ADCY6, ADCY9, AFAP1, AHNAK, AKAP10, AKAP9, AMBRA1, AMIGO2, ANKRD28, ANO10, ANXA9, AP2A1, APOD, AREL1, ARFGEF1,
ARHGAP24, ARHGAP5, ARHGEF28, ARID2, ARL15, ASB8, ASTN2, ATAD2B, ATF7IP2, ATIC, ATMIN, ATP6V1H, ATP8B2, ATRX, ATXN7L1, BACE1, BAMBI, BAZ2B, BCAP31, BCAR3, BCAS1, BCAS3, BCAS4, BCKDHB, BCL2L1,
BICD1, BIRC6, BLTP2, BMPR1A, BMPR2, BOLA1, BZW1, CAMKMT, CANX, CAPN7, CARMIL1, CBX1, CCAR1, CCDC12, CCDC137, CCDC83, CCNL2, CCSER1, CCT7, CD44, CDC27, CDKAL1, CDSN, CELSR2, CENPB,
CENPF, CENPI, CENPP, CEP350, CERS2, CERS4, CFAP97D1, CHD8, CHD9, CHPT1, CHTOP, CISD1, CKAP4, CLEC16A, CLNS1A, CLSTN2, CMTM4, CNKSR3, CNOT6, COL12A1, COMT, COP1, COX4I1, CPLANE1, CRABP2,
CSNK1G3, CSPP1, CSTPP1, CTDSPL2, CTIF, CUEDC1, CUL3, CUX1, CYFIP2, D2HGDH, DCDC2, DCPH1, DDAH1, DENND1A, DENND1B, DGKZ, DHCR7, DIAPH1, DIAPH2, DIS3L, DLG1, DMPK, DNAH14, DNAJC13, DNASE1,
DNMBP, DOCK6, DRAM1, DTNA, DYM, DYNC2I2, EDC3, EEIG1, EHBP1L1, EHMT1, EHMT2, EIF2AK3, EIF4G1, EIF4G3, ELAPOR1, ELL, ELL2, ELOVL1, ELP4, EMB, EML5, EP400, EPCAM, EPHA6, EPS15,
ERBB4, ERCC6, ERMP1, ESR1, ESRRA, EXD3, EXTL3, FAF2, FAM107B, FAM193B, FAM222B, FBH1, FBP1, FBXW4, FHIT, FLNB, FNBP4, FNDC3A, FRMD3, FUT8, FYCO1, GAN, GATA3, GBE1, GCN1,
GFOD2, GIGYF2, GIPC1, GLCCI1, GLRX3, GLYR1, GMDS, GNA14, GNAS, GNB1, GNGT1, GNPNAT1, GOLGA2, GPC6, GPR137C, GREB1L, GRHL2, GRIK5, GSPT1, GSTM3, GTF2I, GTF3C2, H2AZ1, H2AZ2, HAGH,
HDGF, HEATR5A, HECTD4, HECW2, HERC4, HINT1, HNRNPA2B1, HOOK3, HRNR, HSPB1, IDI1, IFT140, IGF2R, IGFBP4, IGFBP5, IGSF3, INPP4A, INPP4B, INSIG1, IPO4, ITPR2, ITSN2, JTB, JUND, KBTBD2,
KDELR2, KDM2A, KHSRP, KIAA0319L, KIAA1191, KIF1B, KMT5B, KNL1, KRT18, KRT19, KRT8, KTN1, KYAT1, LAMA5, LAMP1, LARGE1, LARP1, LGALS12, LLGL2, LMF1, LOC112694756, LRBA, LRP1B, LTBP1, LURAP1L,
MACROD2, MAN1A1, MAN1B1, MAP2K5, MAP3K1, MAP7, MARCHF10, MARCHF7, MAZ, MBOAT7, MBTD1, MCM3AP, MDM4, MED13, METAP2, MMP16, MORF4L2, MPP2, MRC2, MSI2, MSMB, MTDH, MTOR, MUC1, MUSK,
MVD, MYCBP2, MYO5C, MYO9B, MYOF, NAA25, NACC1, NCKAP1, NCKAP5, NCOA1, NCOA3, NCOR1, NDUFS5, NEK11, NEMF, NF1, NFIB, NHSL3, NME1, NOS1AP, NPEPPS, NQO1, NR2F2, NRCAM, NRG3,
NRIP1, NSD2, NSMCE2, NUCB1, NUDCD3, NUP88, NUSAP1, NXN, OPA3, OSGIN2, PACS1, PALLD, PARD3B, PCDHB16, PCNX1, PDE6D, PDE8A, PEX14, PFN1, PHF14, PHF21A, PHTF1, PHTF2, PIK3C2A, PKM,
PLCB1, PLCB4, PLCXD3, PLEKHA7, PLXDC2, POLA2, PPFIA1, PPM1D, PPP1R12B, PPP1R13B, PPP2R2A, PPP3CA, PPP6R3, PRDX1, PROC, PRPF3, PRPF8, PRRC2C, PRXL2A, PSMB7, PSMD4, PTBP3, PTMS, PTOV1, PTPN2,
PTPRG, PUM2, RABEP1, RAD51B, RAD9A, RALGAPA1, RALGAPA2, RALGPS2, RAMP3, RAP1B, RAPH1, RASA2, RBM5, RBM6, RC3H2, RDH11, RFX3, RGS22, RGS6, RHOC, RILPL1, RNF115, RPL36, RPL39, RPL7L1,
RPS6KA2, RSL24D1, RSRC2, RTN3, RUBCN, SACK1B, SAMD12, SCAF8, SCAMP3, SCAP, SCFD2, SCUBE2, SEC11A, SENP5, SEPTIN11, SERGEF, SESN1, SETD2, SFXN2, SFXN5, SGPL1, SGSM2, SH3GLB2, SIKE1, SIRT7,
SLC12A2, SLC19A2, SLC22A5, SLC24A3, SLC25A2, SLC25A21, SLC25A29, SLC2A4RG, SLC31A1, SLC38A10, SLC38A2, SLC39A7, SLC6A6, SLC7A2, SMAD3, SMARCC1, SMYD3, SNRPB, SNX3, SPECC1, SPOPL, SPPL2A, SQLE, SRGAP1, SRPK1,
SRSF4, SS18L1, ST3GAL2, STARD10, STARD13, STK38, STRN, SULF2, SURF1, TACSTD2, TADA3, TAF3, TAX1BP1, TBC1D17, TBC1D9, TDRD5, TFAP2C, THRB, THSD4, TINCR, TLK2, TMBIM4, TMC4, TMCC1, TMEM41B,
TMEM64, TOB1, TOM1L2, TPD52L1, TRAFD1, TRAK2, TRIM27, TRIR, TSC2, TSGA10, TSLIG1, TSPAN13, TSTD2, TUBD1, TXNRD2, UBE2B, UBE2H, UBE2N, UGDH, UGT2B15, USP32, USP34, VIRMA, VPS45, VRK1,
VTA1, VTI1A, WDR20, WDR70, WWP1, XBP1, XPR1, YAP1, YPEL2, YY1, ZBTB7A, ZFR, ZFYVE16, ZMYM1, ZMYM4, ZNF117, ZNF124, ZNF236, ZNF592, ZNF85, ZNRF1, ZSWIM7, ZXDC, ZYX

Down-regulated or lower (500):
AARS1, ABHD2, ACBD6, ACTG1, ACTN4, ADGRG6, ADIPOR2, AGO3, AGR2, AK1, AKAP13, AKAP8L, ANKRD11, ANO6, ANXA2, AP3M1, APBB2, APRT, AREG, ARF4, ARFGEF2, ARFGEF3, ARHGAP26, ARHGAP32, ARHGDIA,
ARID1B, ARIH1, ARPC2, ARSG, ASCC3, ASL, ATAD2, ATP11C, ATP9A, ATXN1, B4GALT1, BASP1, BAZ1A, BAZ1B, BCL2, BCL9L, BMP7, BOD1L1, BRI3BP, BRIP1, BTBD3, BTBD7, C1QTNF6, CACNG4, CADM1,
CALCR, CALM2, CALR, CAMSAP2, CAPZB, CASK, CBFA2T3, CBFB, CCDC14, CCND1, CCNI, CCNY, CCT2, CCT3, CD81, CDC42, CDK4, CDK6, CELSR1, CENPK, CGGBP1, CHD3, CHD7, CHURC1, CLDN3,
CLINT1, CLSTN1, CLTC, CNOT10, COL18A1, COX7A2, CSE1L, CSRP1, CTNND2, CTSD, DAAM1, DCAF4, DCBLD2, DDX56, DEK, DGKH, DHDDS, DHX36, DLC1, DNAJC1, DPH6, DSCAM, DSPP, DSTN, DUS2,
DYNC1H1, DYNC2H1, EEA1, EEF1A1, EEF1A2, EEF2, EIF2AK2, EIF2S1, EIF3H, EIF4B, EIF4G2, ELOB, ELOF1, ELP2, EMP2, ENAH, ENOSF1, EPHA4, EPPK1, ESCO1, ESYT1, ESYT2, ETFA, EVL, EXOC4,
EZH2, FAF1, FAM133B, FANCI, FBXL18, FCHSD2, FLNA, FLOT1, FMN1, FOXA1, FOXK1, FOXN3, FOXO3, FOXP1, FTH1, FUS, GABPB2, GALNT10, GAPDH, GCC2, GEMIN5, GFRA1, GID8, GLE1, GLRA3,
GNAQ, GOLGA4, GPD2, GRB2, GRINA, GSE1, GTF2IRD1, H3-3B, HCFC1, HEATR6, HELZ2, HIPK2, HIVEP3, HLA-A, HLCS, HM13, HMGN1, HNRNPC, HS3ST3A1, HSPD1, IFI27, IFI6, IGF1R, IMMP2L, INO80,
INO80D, INTS2, IQGAP1, IRS1, ISG15, IST1, ITCH, ITGB1, ITGB4, ITGB5, JADE2, JAK1, JARID2, JMJD1C, JPT1, KAT6B, KCMF1, KCNK6, KDM3B, KIF11, KIF20B, KIF4A, KIF5B, KLF7, KLHDC10,
KMT2A, KMT2C, KPNB1, KYNU, L2HGDH, LDLR, LGALS3, LGALS3BP, LPCAT1, LRPPRC, LRRC58, LRRFIP1, LUC7L3, MACC1, MACROD1, MALRD1, MAML2, MAML3, MAN1A2, MAP3K2, MAP3K20, MAP4, MAPK1IP1L, MAPT, MARCHF5,
MARK3, MASTL, MBNL1, MCMBP, MCU, MDN1, MED12, MED13L, MGMT, MGRN1, MICAL3, MIS18BP1, MKI67, MLLT10, MLPH, MREG, MRPL13, MRTFA, MYH14, MYO1E, MYO5A, NAA15, NARS2, NCAPD2, NCOR2,
NEBL, NECAB1, NEK7, NFATC2, NIPAL2, NIPSNAP2, NLN, NOP58, NOTCH2, NRP1, NUCKS1, NUDC, NUFIP2, NUP210, NUP214, OGA, OSBPL10, OSBPL1A, P4HB, PABPC1, PACSIN2, PAPOLA, PARD6B, PARK7, PATJ,
PCLO, PDIA6, PDLIM5, PDS5A, PFKL, PFKP, PGR, PHACTR4, PHIP, PIGL, PITPNC1, PNKD, POLE2, POTEF, PPDPF, PPHLN1, PPM1G, PPP1R12A, PPP2R5C, PRAG1, PRICKLE2, PRKCI, PRKCSH, PRLR, PRPF6,
PRRC2B, PTPRA, PTPRK, QRICH1, RAB10, RAB14, RAB22A, RAB31, RAB7A, RABGAP1L, RACK1, RANBP17, RASSF8, RBM10, RBM39, RBM4B, RCOR1, RDX, RERE, REST, REV3L, RFWD3, RFX7, RHEB, RHOBTB3,
RHPN2, RNASE3, RNF150, RNF213, RNF216, RNF24, RNGTT, RPL10A, RPL11, RPL12, RPL13A, RPL15, RPL18, RPL23, RPL27A, RPL28, RPL29, RPL30, RPL31, RPL35, RPL35A, RPL37, RPL37A, RPL38, RPL4,
RPL6, RPL8, RPLP0, RPLP2, RPS11, RPS14, RPS17, RPS19, RPS2, RPS27A, RPS29, RPS3, RPS4X, RPS6, RPS7, RPS8, RPSA, RREB1, RSL1D1, RSRC1, RYBP, RYK, S100A11, SACK1H, SCAMP2,
SCD, SCFD1, SCRN1, SDK1, SELENOS, SEMA3C, SENP6, SERF2, SERPINA3, SETD5, SF3B2, SGCG, SH3BGRL, SH3BP5, SH3D19, SH3PXD2B, SHISA9, SHROOM2, SHTN1, SIDT1, SIN3A, SLC35E3, SLC4A7, SLC7A5, SLC9A7,
SMARCA5, SMCHD1, SMIM14, SMURF1, SMURF2, SPG21, SPIDR, SPRED2, ST8SIA4, STAT1, STK24, STK39, STRBP, STX6, SUMF2, SUPT16H, SVIL, SYAP1, SYNE2, TAF1, TAF15, TANC2, TAPBP, TBC1D5, TBC1D8,
TBCD, TBCK, TCEAL4, TCF7L2, TEAD1, TET2, TFF1, THBS1, THOC2, TLK1, TLN1, TMBIM6, TMED9, TMEM164, TMSB10, TMSB4X, TNK2, TOMM20, TOP1, TOR1AIP2, TPM1, TPM4, TPT1, TRAPPC8, TRIM25,
TRIM33, TRIM37, TRIM56, TRIQK, TTC3, TTC39B, TUBB, UBC, UBL4A, UBQLN1, UBTF, UBXN2A, UCK2, UGGT1, USP15, USP40, USP8, UTRN, UVRAG, VAPB, VMP1, VPS13D, VSIG10, WAPL, WDPCP,
WEE1, WIPF2, WWC1, WWTR1, XIAP, XXYLT1, YWHAB, YWHAG, YWHAZ, ZBTB35, ZC3H14, ZC3HAV1, ZCCHC7, ZFHX3, ZFP36L2, ZKSCAN1, ZMYM2, ZMYND11, ZMYND8, ZNF148, ZNF331, ZNF644, ZNF75D, ZNRF3, ZRANB3
